Gene set: Age-Dependent Gene Changes Islets GSE57973 4
Species: Homo sapiens
Database: Enrichr library RNAseq Automatic GEO Signatures Human
Study: GSE57973
Set type: genes differentially expressed between conditions of a GEO RNA-seq study

Up-regulated or higher (250):
AC005042.2, AC005086.3, ADAMTS1, ADGRF1, ADGRG6, ADM, AHNAK, AHR, AJUBA, AKR1B15, ALDH1A3, ALOX12P2, AMBP, AMOTL2, ANXA2, ANXA3, ARHGAP21, ARHGAP8, ARRDC3, ATF3, ATXN1, BCL6, BHLHE40, BTF3L4P1, C2CD2,
CAV2, CCN1, CCN2, CCND1, CD44, CD55, CDK18, CDKN1A, CELA3A, CLDN1, CLMN, CREB3L1, CRIM1, CTD-2027I19.2, CXCL1, CXCL2, CXCL3, CXCL8, CYP3A5, DAB2, DEFB1, DOCK5, DRAM1, DRC11, DUSP1,
DUSP16, EDN1, EFEMP2, EGFR, EHF, ELF3, ENC1, EPB41L4A, EPHA2, ERRFI1, ERVW-1, EVC2, EXT1, FAM171A1, FANK1, FLRT2, FOXQ1, FSTL1, FZD8, GABARAPL1, GABRB2, GABRE, GAS6, GATA6, GP6,
GPRC5B, GRB10, GUCY1A1, GYPC, H3P6, HDAC7, HEG1, HES1, HHEX, HIVEP2, HKDC1, HLA-B, HLA-DPA1, HLA-F, HPS1, HSPB8, IER3, IFI44, IFIT2, IL15RA, IL6ST, INAVA, IRF1, ITGA5, ITGA6,
ITGB1P1, ITGB4, ITPRIP, KIAA0040, KIAA1217, KIRREL1, KLF10, KLF6, KLF9, KRT80, LGALS3, LITAF, LNX1, LPP, LTB, LYN, MAP3K8, METRNL, MIDEAS, MOB3B, MSRB3, MTMR12, MTRNR2L11, MTRNR2L12, MTRNR2L6,
MTRNR2L8, MTUS1, MX1, MYOF, NBPF10, NBPF14, NBPF19, NDRG2, NEURL3, NFIB, NFKBIA, NFKBIZ, NLRP9, NOTCH2, NOTCH2NLA, NPAS2, NPPB, NPY1R, NR4A1, NR4A2, NTN4, OFD1P17, OXR1, PARP14, PARVA,
PDGFC, PDLIM3, PFKFB3, PLEKHA2, PLK2, PMEPA1, POF1B, POTEH, PPARGC1A, PRSS2, PTGFRN, PTPN14, PXDC1, PYROXD2, QRSL1P3, RASSF5, RBMS2, RBPMS, RDH13, RESF1, REST, RGPD1, RHBDF1, RHPN2, RNF217,
RP11-176H8.1, RP11-235P11.1, RP11-255H23.2, RP11-343H5.4, RP11-384A12.1, RP11-393I2.2, RP11-427P5.3, RP11-487I5.4, RP11-530N7.2, RP11-745A24.1, RPL23AP1, RTP4, RUNX1, S100A13, SAMD4A, SDC4, SEMA6A, SEPTIN7P1, SERPING1, SGK1, SH2D3A, SH3BP4, SH3D19, SLC16A7, SLC2A3P1,
SLC38A1, SLC44A4, SLC49A4, SLC6A20, SMAD7, SMOX, SNX33, SP100, SP140L, SPATA12, SPRY2, SQSTM1, STAT6, STC1, STK32B, TANC1, TAX1BP1, TGFB2, TGIF1, THBS1, TM4SF1, TMBIM1, TMPRSS2, TNFRSF10B, TNFRSF10D,
TPBG, TPM1, TRIM38, UACA, UNC5B, UPP1, VMP1, WIPI1, WWC2, XYLT1, YAP1, YBX3, ZBTB20, ZC3H12A, ZFP36L1, ZNF217, ZNF292, ZNF320, ZNF347, ZNF350, ZNF460, ZNF486, ZNF493, ZNF677, ZNF736

Down-regulated or lower (250):
KIF2C, JSRP1, KCNK16, SYP, PPM1E, TMPRSS6, PAX5, TMTC1, XKR7, CDCA2, KIFC1, ESPN, NAPB, SCG3, STMN1, DACH2, AJM1, MAD2L1, IGDCC3, DDC, TTR, KCNB2, PRODH, TMPO, ROBO1,
MAMDC4, EMID1, SYT7, STRA6, SH3GL2, LPAR4, PAX6, SLC29A1, CSAG3, SLC22A17, SLFN13, NKX6-3, E2F2, CCNA2, GNG2, GNAO1, CAMKK1, TMEM200A, KCNH2, ACLY, TMEM196, KCNJ3, CLDN18, CACNA1B, SEMA3A,
SPTBN2, MAGEA2B, LSS, GRIK3, BTBD17, DUSP9, CALY, AMN, DPYSL5, PLCXD3, RP11-476I15.6, SCT, SLC7A8, MAGEA9, MAGEA3, ZNF367, EDARADD, CACNA2D1, IGFBP5, HADH, AURKB, SERPINI1, PCSK2, GPR153, PLXNC1,
CEP55, CENPF, CNGA3, ANK1, MAN1A1, SSTR3, TOP2A, RP11-262H14.5, SCD, TMEM151A, SMOC1, C2CD4C, SAPCD2, SLFN11, LRFN2, DUT, GCK, SCML2, SLC34A3, CDC25A, ADCY8, MAGEL2, TP53I13, NCAPH, CBLN1,
NPAS3, EBF3, CSPG4P5, UNC13A, C1QL1, UBE2C, MAGEA12, MYCN, EEF1A2, PNMA2, NT5DC2, GALNT13, E2F1, CDC45, DCX, PCSK1N, RIPPLY3, CCDC187, PYCR1, PODXL2, NRGN, CIT, MGAT3, ANLN, ASPM,
RRM2, FADS2, KIF11, SEPTIN3, ATP2A3, DLGAP5, MGAM, CD200, ACTL6B, TSPEAR, COCH, CFC1B, ANXA10, SOX12, MAGEA6, UNC5A, TMEM132D, SPEG, RP11-385J1.3, MED25, MAP7D2, CLGN, BMP8B, FAM171A2, FBXL16,
CDK1, RECQL4, FOXB1, FFAR1, BORCS7-ASMT, EPB41L3, C14orf132, TMEM132B, AC026369.1, AL034550.1, MEX3D, PCNA, CDT1, RET, MEST, CSAG1, NDN, LRRC10B, GNG4, RP3-403A15.5, DSCR4, PNMA3, ASF1B, SEPTIN5, NEUROD1,
RASA4B, PTPRN, ZFPM1, APOC3, SRP9P1, CELF4, AC007325.2, SLC17A6, ARID3A, TROAP, GPR142, RP11-40A7.2, ACAP3, RASA4CP, FTCD, ANKS4B, CACNG4, SSTR5, CDK5R2, MAGEA2, BIRC5, RAP1GAP2, EGFL7, CNIH2, MAP1A,
RP11-162P23.2, NEURL1B, CHGA, SYT11, ACVR1C, RTEL1, PRAME, SLC30A8, ADGRG5, WNT5A, ST18, KCNH6, IGFALS, STMN2, RAB9B, INSM1, STX1A, FADS1, MFAP2, CNTN1, HNF1A, MAFA, IRX2-DT, TPX2, LMNB1,
TMEM178B, MTCL3, CELF3, ADCY1, CHGB, LINGO2, MMP17, ANK2, UCHL1, DEPDC1, TACC3, PPP1R14C, CDHR5, TMEM26, KIF4A, VWA5B2, GINS2, NCAPG, FRMPD4, KCNJ11, IRX1, SVOP, HMGCLL1, OCA2, MFAP4
